# GSE168807_0_v_8_dnmt3a_mouse

Organism: Mus musculus (genes given as human orthologs)
Source: Harmonizome dataset RummaGEO Gene Perturbation Signatures
Set type: gene perturbation
Association: gene-gene perturbation associations by differential expression of genes across RNA-seq samples from NCBI GEO
Measurement: gene expression by RNA-seq

control restricted progenitor rna seq strain c57bl/6 wild type age 8 weeks cre driver vav pbs vs dnmt3ako hematopoietic stem cell rna seq strain c57bl/6 dnmt3a ko age 8 weeks cre driver vav pbs (RummaGEO, )

Increased expression (933):
PCMTD1, IDNK, CTTN, SLC26A1, CPXM1, FLRT1, FBXO9, MYLK, CRIM1, GALC, APOA1, PLK2, GATA3, ENGASE, STXBP1, PGAP4, CLCN2, SLC25A42, TM7SF3, SDSL, PPFIBP2, EPB41L4B, LMBR1, APBB1, DENND2D,
C3orf70, HOXA5, HMGN3, SNAP47, PRR5, TRIB3, BOC, PBX1, COQ8A, PPP1R16B, ADAMTSL5, ACY3, GYPC, PODNL1, XDH, MAP4K2, PWWP3B, LZTS2, TBC1D12, SLC27A6, PKD2, NAB2, LRRC17, EHD3, NIBAN2,
PRRG2, TCTA, DST, IL4, ZCCHC14, SCAMP1, SMTNL1, FSCN1, HOXB6, OPHN1, RBFOX2, RAB11FIP5, MPDZ, ICA1L, IGSF9B, ARRDC4, GALNT7, HTRA3, RALB, TMTC2, ARMC3, MYCN, CLN6, NEDD4, INSIG1,
AGPAT1, TCF15, AK1, NSMAF, STIM1, PTTG1, FAP, ABCC5, RASL11A, BEX4, DOCK6, FGFR3, CADPS2, IL11RA, SVIL, GPX3, ANO9, GABARAPL1, SYT11, COL16A1, ARHGAP29, EVC, ADGRG1, YES1, MAPK3,
TM4SF1, ESAM, DENND4A, PRKG1, CCNL2, FOXA3, RORA, LAMA5, TEK, PCDH7, RAVER2, TXNRD3, NDN, EID2, ARHGEF12, TIMP3, PIR, PLXNA1, MAU2, SMARCA2, NPDC1, SMARCD3, CTNND1, MYO15A, XYLT2,
BMPR1A, KLHDC9, ANGPT1, LRP10, GUCY1B1, BBS2, KCNK5, ENPP5, MPZL1, PKN1, IMPACT, TFPI, NPAS3, MAPK12, S100A16, TRPM5, TAL1, CLEC1B, CLEC4G, CISH, USP54, NFE2L1, OAF, C1QTNF6, SFRP2,
CHCHD7, INHA, RUFY4, CLSTN3, TOM1L2, TMEM140, ZCCHC3, CCDC60, VWF, EMC1, ZNF23, STARD13, MAP1LC3A, CAPN5, MECOM, CYP4V2, PCDHGC4, HSPB6, MRAS, INAFM1, ALOX12, PDE6H, TCF7L1, PXN, PLSCR4,
ERP27, C2orf81, ATP6V1G2, ZFYVE9, PMEPA1, FHIP1B, TLE6, SBF2, PRKAR2B, CTSF, SGMS1, SFRP1, INHBA, H1-2, TINAGL1, FBXO27, RAB40B, NRG4, DUS2, FGD5, RHBDF1, ST3GAL1, HOXB9, NUPR1, MSRB2,
MXRA8, PAFAH2, GAS2L1, RAB11A, SKI, ELAPOR1, P2RX6, KIF1B, TOM1L1, NOL4L, KHDRBS3, KIAA1958, DSTN, HSF4, HOXB7, RRAS, SORD, HACD4, FAS, SOX6, TGFBR3, RBPMS2, TBXAS1, FCGRT, CTSL,
TBC1D8, C19orf67, TSPAN12, TAF3, SLC16A2, UNC45B, UBL7, FGFR1, CHST2, TNNT1, MYCBP2, CPLX2, GDF3, ATP11A, MAGED1, COX4I2, NRK, CNKSR1, SPO11, ISL1, ISCA1, IKBKE, ITGA5, MPL, PTPRJ,
FURIN, CRACD, NT5C3A, KIFC2, CCSER2, SELENON, TEAD3, VSIG2, TTC39B, GHRL, FKBP9, GRB10, ULK1, CDCP1, SRXN1, CLSTN1, CAV2, PTGS1, ROBO4, FAM110C, CYYR1, TMEM40, TDRD7, RBP1, JUP,
RIC8B, SEPTIN8, SLC50A1, LTBP4, SPIRE1, DENND2C, IL27, SEC14L2, CATSPERG, PDZD2, SLC12A2, CD63, PLCL1, ENPP4, LAMA4, EVC2, CCM2L, KIF21A, EME2, ALDOC, BMERB1, PCDHGA4, RAPGEF1, ARHGEF16, TARBP2,
MEIS1, F10, TMTC4, HDAC11, EDAR, PDE2A, MYO1D, NTF4, MYO5C, MYCT1, SAMD12, TIE1, GFPT1, SOX18, TNS2, NOXA1, MPG, MYH10, NCKAP1, CUX2, SNRPN, PRKCA, ITPRID2, SLC16A9, RUFY2,
IP6K1, SNCAIP, TCF25, PRXL2A, GOLM2, DUSP3, IGF2R, CEMIP2, IL6ST, KCNJ5, GDA, KAZALD1, ZFP37, MYO7A, PIK3IP1, PRELP, CLEC14A, CHRNB4, GNG11, ZNF395, SEMA3F, MFAP2, ACP3, GNB5, MTFR1L,
TCEAL3, P3H4, PRUNE2, GPRASP1, RAI14, LAMC1, CDK17, FAM171B, FAM171A1, PDLIM1, APLP2, OBSCN, LRRC8D, BGN, TRIM3, RIN2, CAPN3, ABCG2, PAQR7, PIK3R4, PGLYRP2, CDC42BPA, NFIX, NSMF, OBSL1,
SPMIP4, IFT43, ARHGEF5, UBA7, NBEA, ECM1, FNDC4, P2RY1, CREBL2, CLEC7A, AMIGO2, ART3, SPNS2, AIG1, EGFL8, HSCB, PLEKHB1, SLC17A8, SCMH1, CNKSR3, TNS1, INF2, IRAK3, DLL4, FBXW10,
CERS4, PLEKHG1, RILP, FNIP2, MINDY1, TM6SF2, PRKD1, DDIT3, NPR2, PRKCQ, AEBP1, ZMAT1, ROCK2, IGF2, SRR, COL4A1, TLR2, AP3M2, C1orf116, FRS2, EXOC6B, IGF2BP2, RNF144B, FOXD2, OCRL,
BTC, GIMAP8, BEX2, DCTN1, ATP8A1, CAVIN1, NACC2, NOD1, TRIP6, CRYZ, CORO2B, SMPD1, MED12L, ARRB1, C1orf56, AKAP7, SLAMF1, EZH1, JCAD, SLC48A1, TRAIP, AMOTL2, CST6, RAMP2, ABCA5,
SERPING1, RUNX1T1, SQSTM1, RBM38, RAB27B, CSGALNACT1, CCND2, NRBP2, NAV2, TNFRSF25, CLIP3, RNASE10, CLEC1A, HPN, RNF125, CCND3, SLC39A13, ECE1, RPS6KA6, SLC25A1, FNTA, TSPAN4, PROM2, CHST10, LDLRAP1,
SELENOW, PTPN21, ARHGAP31, CRY2, PXT1, MMRN1, CMAS, MARVELD1, EFNA1, PAFAH1B2, JAM2, SLC25A36, ZCCHC18, RTKN, FBXW11, SMIM1, CBR3, PLXNB2, COL4A6, SULT1A1, ZNF711, GALNT4, CERS5, SHPK, KCNAB2,
CFAP20, TBC1D20, FHL1, SLC38A3, UNC5CL, METTL24, BCL2L1, SNRK, VILL, TTC23, HSPB8, ANXA7, FZD6, ITGA6, KIAA2012, WBP1L, VIPR2, SDF4, ZNF691, MPP2, PSEN2, FAM110A, ASCC3, BEST1, TSPAN3,
ATP8B2, PRDM16, VAMP5, CBX6, LOC728392, EPB41, PRKCH, WLS, PTGES, HID1, TENT5C, EYA2, EHD2, FADS1, PHACTR1, C8orf88, SELENOM, MTSS2, ITGB3, G0S2, KLHL13, JAK2, UNC13A, RASGEF1B, SACK1G,
AGO4, SRGAP3, XBP1, VEGFC, EPS8L2, SH3BGRL2, SC5D, RHOJ, CPM, SHISA9, PLPP3, TMEM271, FEZ1, FARP1, BMP8A, JAG2, AHNAK, GARRE1, P3H3, ACADVL, CYP26B1, B3GALT1, PDE9A, RAB11FIP3, PLXNA4,
SYNRG, S1PR4, CHAD, ZNF521, EVI5L, NDRG4, STARD10, RBL2, TGM2, SLC6A15, CAVIN3, BCL6B, PTTG1IP, ANGEL1, OCLN, REEP2, HOXB5, NIPSNAP2, GBA2, RAB38, GP1BA, NDNF, MADD, LDHD, MUC1,
JAM3, SERPINH1, ARHGAP12, PLSCR2, LZTS1, CLDN5, LGR4, NHERF2, SH3YL1, C1RL, DLG5, ADCY9, ABCB10, VNN1, SYDE1, IL27RA, KLF10, NEO1, ADGRL2, EVA1B, TCEAL1, CHST15, HS3ST1, GLUL, MFSD2B,
TMEM204, PRNP, GIMAP4, NKAPL, PRICKLE1, ALPK3, PALS2, MESP2, SLC16A5, RHOF, GLIPR1L1, SDC4, ATP6V0E2, CREB3L4, TMEM164, CCDC85C, CIMAP1B, NOL6, SCARF1, CPT1C, TGM5, CCDC136, MORC4, AMPD3, GASK1A,
LPAR6, CFTR, PLS3, ADGRE5, EPHB4, TSC22D3, NFKB2, POLM, USP44, DDX25, FLYWCH2, EXD2, KIZ, PEX11A, ICA1, PRRC2B, FADS2, CRYBB1, SMPDL3A, CD248, PORCN, DAG1, DIXDC1, MLPH, ERLN,
INSRR, IGSF10, SDC2, CPEB4, FXYD1, VDR, PINK1, PODXL, TGFB3, GJB3, SPRY4, PTK2B, BCL9L, PYROXD2, RRAGB, TNFSF12, FRYL, ALDH2, LDB2, CDH15, LMCD1, RARB, RHOC, KICS2, TRAF1,
PYGM, PBX3, CREG1, HGSNAT, ZXDC, ECSCR, OTUB2, NEURL3, GFI1B, DOCK1, CD302, KHK, DGKA, SLC22A17, F2R, PALLD, FKBP10, PABPC4L, LMNA, SQOR, SOCS2, PLAGL2, ADD1, CPNE8, GSTT1,
CYTH3, CCDC27, P2RX1, TRIM47, SSPN, SLC18A2, CX3CL1, POGK, CD81, CCDC112, TFR2, UNC119, FZD4, KLF6, DUSP26, PDGFD, ITSN1, CD9, EDA2R, RTN2, ASPH, LCN12, NOTCH3, VOPP1, FAM43A,
CHD7, SH2D6, PKIA, CENPT, CAVIN2, LBHD2, SLC24A5, LHCGR, PANX2, CTDSP1, LINGO4, MYOF, RYK, SLC44A1, ELMO3, FOXO1, TXNIP, FAM135A, PGAP6, ART4, GABRE, DGKH, CD55, CBX7, SLC35E4,
PROCR, PSMA1, CTNNAL1, CAMK2D, NDRG3, SMIM5, FSTL1, EPOR, GATA2, GPRASP2, GABARAP, MROH1, ADGRA3, CSAD, KRT8, RCAN3, SLC8A1, IFRD1, RBBP9, PLXDC2, PTPN14, ST7, DIAPH1, RCN3, PDLIM7,
MLLT3, SLC4A2, ANPEP, PNPO, TRPC6, RINT1, PIK3R1, SLC27A4, KRT18, CTNNA1, PLAGL1, LOXL3, LRRC32, MYOM1, ILRUN, FETUB, SLC25A35, BRD3OS, CTDSP2, ARPIN, CAPS2, FHDC1, ITPKA, IFT172, PPIC,
CLPB, DOCK9, NRIP1, GOPC, ACOX2, PLXNC1, PKN3, SETBP1, MTCL2, STK25, WFDC2, PDE8A, FZD7, NEB, AFDN, PRKAR1B, EPHX1, AHR, TNFSF4, C17orf58, CC2D2A, ZBTB4, GUCY1A1, RBM11, THRB,
PSMA8, SLC25A11, TPM1, MAGED2, TCAF1, PDZK1IP1, LSR, ITPR1, KALRN, SHROOM3, MFHAS1, BMP4, KLHL4, MAMDC2, BBS10, SH3GL3, AGPAT3, IGF1, ALG1, LONP2, SRC, FBXO10, PLEKHG6, RNF208, EFNB2,
PDGFC, NADK2, CLU, KLF8, TOR4A, ATP2A3, PDGFB, HTR2A, GAA, ZNF532, C11orf68, C9orf152, TMOD1, TNNI3, AMPD2, PROS1, AMT, BLVRB, ZNF467, APP, CCDC91, FLYWCH1, POU2AF3, FN3K, UPP1,
CHST7, SCRN1, SLA2, CEP170B, TMEM254, SYNE2, TLCD5, UNC13D, HIF3A, IRF6, TMEM88, TGFB1I1, TTC28, EEPD1, KLF9, CLDN12, NDRG2, APOE, GNS, CD38, LANCL3, STPG3, CDKN1C, CNOT12, RORC,
SRD5A1, GP9, CCN3, JAG1, FCHO2, UGT8, CLTB, KCNIP3

Decreased expression (620):
GZMB, BTNL9, GSTO1, NUP62, ARID5A, C4orf17, FSIP2, ATAD2, MELK, MGAT1, NAALADL1, BCLAF3, STAB1, VAV3, TALDO1, CCR7, PIMREG, PNMA8A, RFC2, RAD51AP1, UBE2C, LSM3, PAX5, MYC, SLBP,
CX3CR1, BCL11B, SLC4A8, KIF20B, SUCLG1, PRR15L, GLDC, CLDN23, IL10RA, GRIP2, HMMR, HHLA1, SRSF3, CKM, MAGOHB, PARVG, SEC11C, ACE, MYO3A, COX6A2, SMOC1, KLRK1, POC1A, UNG, NEIL3,
CEP85, SEMA3D, ANXA2, SLC16A11, DDX39B, TGFBI, OR6Y1, CHST8, TICAM2, KBTBD11, TARDBP, CD53, SLCO3A1, IFT52, KRT12, GIPR, SIT1, TMPRSS3, AP3S1, BIN1, LRR1, TMPRSS4, ASPRV1, CIP2A, NUDT1,
CD27, CAP1, ALPK2, HSH2D, KIF20A, PMS1, AFP, NLRP3, RINL, C1orf54, TROAP, B4GALNT1, NUSAP1, ASS1, CCR1, B9D2, TRIM17, GDI2, ZAP70, MS4A2, STING1, HELLS, SH2D5, ASPM, GGT5,
GPR33, PTGER2, KCTD12, DAP, SDC1, CCL5, CD34, SHISAL1, UBXN11, CDCA7, PAQR5, HNRNPA3, CDCA5, NMRAL1, NRM, DTX4, FAM117A, ITGAL, OLA1, CKS1B, GZMA, DSPP, KCNJ14, KIF4A, SELL,
TK1, CEBPA, CDCA3, PRSS57, TRIM16, TCF19, RMI2, CBR4, MPHOSPH10, HAAO, TIPE2, GABRA4, NASP, ZWILCH, BTK, TCHH, GAPDH, ACTG1, HNF4A, XRCC5, SMC2, LAMB3, RUNX2, BUB1, FLT3,
PLEK, LIN9, STAC2, HLA-DMA, PTGIR, PSMB7, SMC6, CEP164, DRC7, CD44, PLLP, DOCK8, ZNF704, DRC11L, LRTM3, NDC80, CENPW, ADGRL4, GEMIN8, RNASEH2B, WDR49, CYCS, LZIC, ARHGEF39, LMNB1,
SPTSSA, GTF2F2, TBC1D5, E2F8, FCER1A, NKG7, UHRF1, MILR1, FOXM1, FCRL6, TESPA1, TUBA1B, AADAT, SLC34A3, TUBA1A, POLA1, FBP1, CD226, OVOL1, CBX1, SLAMF6, EMP1, ARL11, PBX4, GTPBP4,
FYB1, TTK, SLC17A3, DNAJC6, IDH3G, NCAPD2, MCM7, CDCA4, TNC, RFTN2, PSPH, PIWIL2, RAD54B, SYNCRIP, TIMELESS, GINS1, DTL, CENPH, TUBE1, ARHGAP15, DCHS2, RAD51B, PIK3R3, IRF2BP2, GTPBP1,
BPIFC, EFCAB5, PLCH1, SELPLG, PLA2G4B, MAD2L1, CD300C, LAX1, KIF11, CD244, SLF1, LARP6, CD160, CALR, PKP1, RPP40, FAAH, ERP29, DEPDC1B, BATF3, KIF23, NUTF2, CD48, ELAVL2, CD300LB,
NCR1, TCERG1L, TPX2, FFAR2, CAPN11, RPL36AL, CKS2, SYNGR4, PANX1, RP1, EIF3M, COXFA4, PKIB, EME1, GPX1, CST7, ATP8B4, CLEC4D, DSCC1, CDC25C, IPCEF1, MLEC, U2AF1, DYNLL1, AKAP12,
RGSL1, RNF182, NPM1, CDC45, SRPK1, LPXN, P2RY2, POSTN, PLEKHG4, LTC4S, FKBP3, IL7R, KPNA3, KCNA4, PLPPR3, RAD18, KMO, ELF1, SPDL1, CNTRL, SNTB1, LITAF, GLIPR1, GCSAM, MCM8,
BZW2, MAP3K19, CAMK2A, SASS6, CEP55, CENPI, GPR18, HAT1, AURKB, RBBP4, EVI2B, ORC1, RBM3, BRCA1, CUX1, SSH2, SLC26A11, SKA3, SNRPD3, PNO1, RAD51, SKA1, IL1R1, CCDC85A, FHL2,
ECT2, USP18, ELL3, JCHAIN, CPA3, PCLAF, GPR22, OLFM3, NLRC3, SRSF7, CENPA, BRIP1, DDX4, SH3BGRL3, TBX15, PLCXD2, TLR8, SLC2A6, EFCAB11, RBBP8, CEP128, TM6SF1, S100A10, CSF3R, SCUBE3,
HSPD1, FGF3, TGIF1, RTP4, WDR62, RPL3L, TDG, ANKLE1, PLP2, CLNK, MKI67, FBLN7, DNASE2, EIF4A1, MC5R, LY6D, RYR1, REL, NCAPG2, PA2G4, RGS2, ADGRG5, LAT2, RABGAP1L, CLSPN,
ESCO2, CCNF, RNASE12, TOP2A, DEPP1, MIF, SMC4, EBF1, VLDLR, CPXM2, C3orf52, TAC3, MACROH2A1, TMEM156, SLIT3, TMED9, ADAM2, KIF14, BORA, TMEM150B, PRG3, SHMT1, GEN1, CALHM2, RASAL1,
KNSTRN, FANCD2, SGO1, MCUB, PRC1, ARPP21, CD52, RTKN2, SLAMF7, TAF1D, RAMP1, HLA-DOA, HMGB2, TES, CD6, RAG1, SLC2A7, SNRPD1, HLA-DOB, KIF22, ARHGAP30, CYP11A1, GNL3, LY9, APOBEC3H,
TENT5A, GPT, NUCLEOLIN, TKTL1, CHDH, LHFPL2, CCNA2, ABRACL, PLPPR1, NCAPH, DTYMK, ROR2, HCAR2, CASP3, H3-3A, CSRNP1, ID2, ARAP2, TKT, RP2, PHF14, EPHA7, XPC, RUBCNL, HENMT1,
BTLA, SATB1, PACC1, CDK1, KCNA3, GOLM1, XCR1, TMEM69, KNL1, STMN1, BIRC5, CD33, BAALC, ACADS, TASL, CD37, DOCK5, FUT7, LY6G5B, IL10RB, IL15, UBE2A, JAML, LAPTM5, GRB7,
PTMA, DNTT, MSRA, TCP1, IL18RAP, UBASH3A, PLAC8, CMTM7, MAP7D2, NCAPG, KIF17, SUMO2, PADI2, IL18R1, HK3, DNALI1, FSIP1, DGKK, GPX6, PPIA, STEAP3, SOX4, ID3, IL12A, GPR65,
ARHGAP11A, BTG2, RUNX3, PCDHA8, HNRNPA2B1, HSPE1, ITGAX, CDS1, CBLN4, TEX26, LCK, CD2, CIMAP3, RBM47, DEPDC1, CCDC170, HCST, TFF1, IKZF3, UCP2, PBK, C4orf46, IL6, FH, SNRPA1,
CENPE, INA, CD96, CDC6, HSPB9, TMPRSS7, B3GNT5, SLC25A5, NDUFB1, RNF150, CHEK1, TNF, CLEC4E, CGAS, AARSD1, KIF2C, POLR1E, XRRA1, IFI27L2, RAD54L, TYMS, SHCBP1, NUBPL, TRA2B, ANP32E,
BLNK, CRIP1, PDGFRB, STN1, TACSTD2, SOCS3, SPNS3, TTC13, DGLUCY, C17orf67, TSPAN2, P2RY14, ADGRG3, CD7, CENPK, TLR5, ANKRD22, SPC24, HINT1, PCNA, TRPV5, QPCT, ALG8, PINX1, PALM,
IL12RB2, CENPF, ULBP1, GPC3, PRIM1, CDK6, KCNG1, CENPN, SLC22A3, XRN2, MUC13, FNDC7, CKAP2L, LYPD6B, RGS19, TTLL11, MMP2, GPR171, NOP58, WDHD1, HUNK, DLGAP5, BAIAP3, PTGDS, PRSS16,
CDCA8, FANCA, PMAIP1, CENPM, ICOS, TMSB10, SH2D2A, HPRT1, GPBAR1, ITGA2, NUF2, CD180, KIF15, USP26, SCIN, MIS18BP1, CKAP2, F13A1, OSBPL5, FAM3B

Study: GSE168807
Link: https://rummageo.com/term-search?q=GSE168807
